Organism: Homo sapiens
Source: Enrichr library LINCS L1000 Chem Pert
Set type: genes differentially expressed after treatment with a drug or compound
Resource: https://clue.io/

Up-regulated or higher (52):
- WNT7A (Wnt family member 7A)
- IMPG1 (interphotoreceptor matrix proteoglycan 1)
- C2CD2L (C2CD2 like)
- PRDM16 (PR/SET domain 16)
- NTRK2 (neurotrophic receptor tyrosine kinase 2)
- IGHM (immunoglobulin heavy constant mu)
- B3GNT1
- NPRL3 (NPR3 like, GATOR1 complex subunit)
- DCAF11 (DDB1 and CUL4 associated factor 11)
- RPA1 (replication protein A1)
- NPBWR2 (neuropeptides B and W receptor 2)
- NPM1 (nucleophosmin 1)
- APOBEC3G (apolipoprotein B mRNA editing enzyme catalytic subunit 3G)
- EPS8 (EGFR pathway substrate 8, signaling adaptor)
- BTF3P11 (basic transcription factor 3 pseudogene 11)
- BBIP1 (BBSome interacting protein 1)
- NFKBIB (NFKB inhibitor beta)
- ITGB3 (integrin subunit beta 3)
- DICER1 (dicer 1, ribonuclease III)
- DNAH6 (dynein axonemal heavy chain 6)
- PMP22 (peripheral myelin protein 22)
- ZNF83 (zinc finger protein 83)
- FBXO7 (F-box protein 7)
- NCAPD2 (non-SMC condensin I complex subunit D2)
- MYCBP2 (MYC binding protein 2)
- NR2F6 (nuclear receptor subfamily 2 group F member 6)
- SOS2 (SOS Ras/Rho guanine nucleotide exchange factor 2)
- PRR16 (proline rich 16)
- VCL (vinculin)
- DYRK2 (dual specificity tyrosine phosphorylation regulated kinase 2)
- WSB2 (WD repeat and SOCS box containing 2)
- RARB (retinoic acid receptor beta)
- AMDHD2 (amidohydrolase domain containing 2)
- COPS8 (COP9 signalosome subunit 8)
- RREB1 (ras responsive element binding protein 1)
- ITGA2 (integrin subunit alpha 2)
- PNLIPRP2 (pancreatic lipase related protein 2 (gene/pseudogene))
- REEP4 (receptor accessory protein 4)
- NPEPL1 (aminopeptidase like 1)
- IGHMBP2 (immunoglobulin mu DNA binding protein 2)
- CEND1 (cell cycle exit and neuronal differentiation 1)
- ST3GAL6 (ST3 beta-galactoside alpha-2,3-sialyltransferase 6)
- APOOL (apolipoprotein O like)
- PMPCA (peptidase, mitochondrial processing subunit alpha)
- FSD1 (fibronectin type III and SPRY domain containing 1)
- PRP4K (pre-mRNA processing factor kinase PRP4K)
- PGGT1B (protein geranylgeranyltransferase type I subunit beta)
- NAV2 (neuron navigator 2)
- NSUN6 (NOP2/Sun RNA methyltransferase 6)
- KCND3 (potassium voltage-gated channel subfamily D member 3)
- GPD2 (glycerol-3-phosphate dehydrogenase 2)
- ACOX1 (acyl-CoA oxidase 1)

Down-regulated or lower (18):
ABCB6 ARID4A BCAN BRD4 CYB5B GABRA4 GIPR GSDME HLA-DRA KCNJ5 KDM3A NALF2 NIPSNAP1 PRAF2 TALDO1 TANC2 URI1 ZRSR2

Gene list: CPC005 A549 24H-psb 36-10.0
